Organism: Homo sapiens
Source: Harmonizome dataset CMAP Signatures of Differentially Expressed Genes for Small Molecules
Set type: small molecule perturbation
Association: gene-small molecule associations by differential expression of gene following small molecule perturbation
Measurement: gene expression by microarray

Increased expression (100):
PSMB2, BCL2L11, SEMA3B, MRPL41, IL27RA, JAK2, AKAP13, CBX8, ATXN7L3B, LRCH1, HSPA1L, DUSP4, MED18, GREB1, PVR, ZNF286A, DNAJB12, EGR3, RPL10L, AKR1C1, ZNF419, VGF, ST3GAL2, MEFV, FSTL3,
ARTN, RNFT1, TMEM63A, FZD10, TENT5C, SLC23A2, SLC24A3, AKAP11, DIO2, ITGB5, ONECUT2, PARD6B, GINS4, NALF2, PIP5K1A, ZHX3, CASP2, DNAJB4, CLN8, AKR1C2, CCDC85B, DAPP1, MYBL1, TMEM120B, YTHDC1,
XRCC2, CD70, USP34, EPOR, ARHGDIG, GNL3L, FUT4, SOX9, NPY5R, MED16, INKA2, GNE, ERN1, FOSL1, NCOA2, CDC25A, MYL10, PRKCE, CEACAM5, HMGCS1, IL6ST, CDC42EP2, ALDH5A1, PMS2P3, ALMS1,
TRIM16, PMAIP1, PAX5, SPTAN1, UBE3A, AREG, ZNF37BP, NFYA, RNF2, ZNF117, H1-3, ZBTB22, IKBKB, IGFBP5, HMOX1, TMT1A, LDB1, PPFIBP1, ERC2-IT1, NEAT1, ACTG2, SLC7A11, PPIL2, NMT1, OSGIN1

Decreased expression (98):
- ACADSB (acyl-CoA dehydrogenase short/branched chain)
- ADGRE5 (adhesion G protein-coupled receptor E5)
- ALDH1A3 (aldehyde dehydrogenase 1 family member A3)
- APBB3 (amyloid beta precursor protein binding family B member 3)
- ARHGDIB (Rho GDP dissociation inhibitor beta)
- ARHGEF16 (Rho guanine nucleotide exchange factor 16)
- ASB9 (ankyrin repeat and SOCS box containing 9)
- ASPHD1 (aspartate beta-hydroxylase domain containing 1)
- BAHD1 (bromo adjacent homology domain containing 1)
- BFSP1 (beaded filament structural protein 1)
- BMERB1 (bMERB domain containing 1)
- CAPN15 (calpain 15)
- CASD1 (CAS1 domain sialic acid O acetyltransferase 1)
- CASZ1 (castor zinc finger 1)
- CCDC85C (coiled-coil domain containing 85C)
- CCNO (cyclin O)
- CDK20 (cyclin dependent kinase 20)
- CEP170B (centrosomal protein 170B)
- CFD (complement factor D)
- CLMN (calmin)
- CRY2 (cryptochrome circadian regulator 2)
- CRYBB2P1 (crystallin beta B2 pseudogene 1)
- DNAJB2 (DnaJ heat shock protein family (Hsp40) member B2)
- DTX4 (deltex E3 ubiquitin ligase 4)
- DYNC2H1 (dynein cytoplasmic 2 heavy chain 1)
- EFNA1 (ephrin A1)
- EHHADH (enoyl-CoA hydratase and 3-hydroxyacyl CoA dehydrogenase)
- ELOVL4 (ELOVL fatty acid elongase 4)
- EPHA4 (EPH receptor A4)
- F8 (coagulation factor VIII)
- FAM169A (family with sequence similarity 169 member A)
- FOXRED2 (FAD dependent oxidoreductase domain containing 2)
- GATA6 (GATA binding protein 6)
- HDAC4 (histone deacetylase 4)
- HOXC11 (homeobox C11)
- HPS6 (HPS6 biogenesis of lysosomal organelles complex 2 subunit 3)
- HS1BP3 (HCLS1 binding protein 3)
- HSD17B11 (hydroxysteroid 17-beta dehydrogenase 11)
- IFT81 (intraflagellar transport 81)
- IRF9 (interferon regulatory factor 9)
- KCNS3 (potassium voltage-gated channel modifier subfamily S member 3)
- KIAA0513 (KIAA0513)
- KIF13B (kinesin family member 13B)
- LCP1 (lymphocyte cytosolic protein 1)
- LRRC8E (leucine rich repeat containing 8 VRAC subunit E)
- LYPD3 (LY6/PLAUR domain containing 3)
- LZTR1 (leucine zipper like post translational regulator 1)
- LZTS3 (leucine zipper tumor suppressor family member 3)
- MAB21L4 (mab-21 like 4)
- MAPK12 (mitogen-activated protein kinase 12)
- MAST3 (microtubule associated serine/threonine kinase 3)
- MCOLN3 (mucolipin TRP cation channel 3)
- MRPL52 (mitochondrial ribosomal protein L52)
- MSMB (microseminoprotein beta)
- MUM1
- NDRG4 (NDRG family member 4)
- NKAIN1 (sodium/potassium transporting ATPase interacting 1)
- NMU (neuromedin U)
- NREP (neuronal regeneration related protein)
- OSGEPL1 (O-sialoglycoprotein endopeptidase like 1)
- P2RY2 (purinergic receptor P2Y2)
- P2RY6 (pyrimidinergic receptor P2Y6)
- PADI2 (peptidyl arginine deiminase 2)
- PARD6A (par-6 family cell polarity regulator alpha)
- PDP1 (pyruvate dehydrogenase phosphatase catalytic subunit 1)
- PHC1 (polyhomeotic homolog 1)
- PIK3C2B (phosphatidylinositol-4-phosphate 3-kinase catalytic subunit type 2 beta)
- PKIA (cAMP-dependent protein kinase inhibitor alpha)
- PLCB3 (phospholipase C beta 3)
- PLCXD1 (phosphatidylinositol specific phospholipase C X domain containing 1)
- PROS1 (protein S)
- PTPRU (protein tyrosine phosphatase receptor type U)
- RNF123 (ring finger protein 123)
- SELENBP1 (selenium binding protein 1)
- SEMA4A (semaphorin 4A)
- SFXN3 (sideroflexin 3)
- SGCG (sarcoglycan gamma)
- SIDT1 (SID1 transmembrane family member 1)
- SKA1 (spindle and kinetochore associated complex subunit 1)
- SLC26A2 (solute carrier family 26 member 2)
- SLC26A6 (solute carrier family 26 member 6)
- SLC2A10 (solute carrier family 2 member 10)
- SLC46A3 (solute carrier family 46 member 3)
- SLC9A1 (solute carrier family 9 member A1)
- SNAPC2 (small nuclear RNA activating complex polypeptide 2)
- SP1 (Sp1 transcription factor)
- STAG3 (STAG3 cohesin complex component)
- TCEAL1 (transcription elongation factor A like 1)
- TOP6BL (TOP6B like initiator of meiotic double strand breaks)
- TRIM45 (tripartite motif containing 45)
- TRIM5 (tripartite motif containing 5)
- TUBA3C (tubulin alpha 3c)
- XYLT2 (xylosyltransferase 2)
- ZKSCAN3 (zinc finger with KRAB and SCAN domains 3)
- ZNF211 (zinc finger protein 211)
- ZNF280D (zinc finger protein 280D)
- ZNF324 (zinc finger protein 324)
- ZNF623 (zinc finger protein 623)

Gene list: securinine-3470
